# CPC006 COV644 6H-hli 373-10.0

Organism: Homo sapiens
Source: Enrichr library LINCS L1000 Chem Pert
Set type: genes differentially expressed after treatment with a drug or compound
Resource: https://clue.io/

Up-regulated or higher (58):
- HBB (hemoglobin subunit beta)
- NTRK3 (neurotrophic receptor tyrosine kinase 3)
- PPFIBP2 (PPFIB scaffold protein 2)
- NRP1 (neuropilin 1)
- KIF22 (kinesin family member 22)
- HUNK (hormonally up-regulated Neu-associated kinase)
- NRXN2 (neurexin 2)
- ARHGAP22 (Rho GTPase activating protein 22)
- ABCB6 (ATP binding cassette subfamily B member 6 (LAN blood group))
- LRPAP1 (LDL receptor related protein associated protein 1)
- HUS1 (HUS1 checkpoint clamp component)
- OTOF (otoferlin)
- APAF1 (apoptotic peptidase activating factor 1)
- COL4A3 (collagen type IV alpha 3 chain)
- HAVCR1 (hepatitis A virus cellular receptor 1)
- APOBEC3A (apolipoprotein B mRNA editing enzyme catalytic subunit 3A)
- SPDL1 (spindle apparatus coiled-coil protein 1)
- PRR16 (proline rich 16)
- NEU2 (neuraminidase 2)
- SEC63 (SEC63 protein translocation regulator)
- ACTB (actin beta)
- LIMCH1 (LIM and calponin homology domains 1)
- GRK6 (G protein-coupled receptor kinase 6)
- GNAI3 (G protein subunit alpha i3)
- EID1 (EP300 interacting inhibitor of differentiation 1)
- RGS9 (regulator of G protein signaling 9)
- CTSS (cathepsin S)
- COPZ1 (coat protein complex I subunit zeta 1)
- AGER (advanced glycosylation end-product specific receptor)
- KNG1 (kininogen 1)
- STX11 (syntaxin 11)
- AHCYL2 (adenosylhomocysteinase like 2)
- ZNF10 (zinc finger protein 10)
- PPIA (peptidylprolyl isomerase A)
- HACL2 (2-hydroxyacyl-CoA lyase 2)
- ITGB5 (integrin subunit beta 5)
- DNAAF11 (dynein axonemal assembly factor 11)
- ARHGAP19 (Rho GTPase activating protein 19)
- ACAA2 (acetyl-CoA acyltransferase 2)
- CCND2 (cyclin D2)
- HSPB6 (heat shock protein family B (small) member 6)
- NR3C1 (nuclear receptor subfamily 3 group C member 1)
- NR3C2 (nuclear receptor subfamily 3 group C member 2)
- MEAK7 (MTOR associated protein MEAK7)
- ATP6V0C (ATPase H+ transporting V0 subunit c)
- CYP1A2 (cytochrome P450 family 1 subfamily A member 2)
- IBTK (inhibitor of Bruton tyrosine kinase)
- TG (thyroglobulin)
- DECR2 (2,4-dienoyl-CoA reductase 2)
- PDE4DIP (phosphodiesterase 4D interacting protein)
- IFI44L (interferon induced protein 44 like)
- PHC1 (polyhomeotic homolog 1)
- PATJ (PATJ crumbs cell polarity complex component)
- DHRS7 (dehydrogenase/reductase 7)
- LOX (lysyl oxidase)
- LGR4 (leucine rich repeat containing G protein-coupled receptor 4)
- DTNA (dystrobrevin alpha)
- FKBP1A (FKBP prolyl isomerase 1A)

Down-regulated or lower (131):
- ABCA5 (ATP binding cassette subfamily A member 5)
- ABCA6 (ATP binding cassette subfamily A member 6)
- ACAA2 (acetyl-CoA acyltransferase 2)
- ADAMTS7 (ADAM metallopeptidase with thrombospondin type 1 motif 7)
- ADH5 (alcohol dehydrogenase 5 (class III), chi polypeptide)
- AICDA (activation induced cytidine deaminase)
- AK2 (adenylate kinase 2)
- ALX3 (ALX homeobox 3)
- AMACR (alpha-methylacyl-CoA racemase)
- AMDHD2 (amidohydrolase domain containing 2)
- ANK1 (ankyrin 1)
- ANK2 (ankyrin 2)
- ANKRD10 (ankyrin repeat domain 10)
- ANXA11 (annexin A11)
- AOX1 (aldehyde oxidase 1)
- AP3S2 (adaptor related protein complex 3 subunit sigma 2)
- APBB2 (amyloid beta precursor protein binding family B member 2)
- APOC4 (apolipoprotein C4)
- AQP1 (aquaporin 1 (Colton blood group))
- ARHGAP25 (Rho GTPase activating protein 25)
- ARHGAP32 (Rho GTPase activating protein 32)
- ARID4B (AT-rich interaction domain 4B)
- ARID5B (AT-rich interaction domain 5B)
- ARL4D (ARF like GTPase 4D)
- ARPC2 (actin related protein 2/3 complex subunit 2)
- ASGR2 (asialoglycoprotein receptor 2)
- ATP2A3 (ATPase sarcoplasmic/endoplasmic reticulum Ca2+ transporting 3)
- ATP2B4 (ATPase plasma membrane Ca2+ transporting 4)
- ATP2C1 (ATPase secretory pathway Ca2+ transporting 1)
- AURKA (aurora kinase A)
- BHLHE40 (basic helix-loop-helix family member e40)
- BNC2 (basonuclin zinc finger protein 2)
- BNIP3L (BCL2 interacting protein 3 like)
- BTC (betacellulin)
- BTG3 (BTG anti-proliferation factor 3)
- CAMK1G (calcium/calmodulin dependent protein kinase IG)
- CASP3 (caspase 3)
- CCDC33 (coiled-coil domain containing 33)
- CCHCR1 (coiled-coil alpha-helical rod protein 1)
- CCN2 (cellular communication network factor 2)
- CCND3 (cyclin D3)
- CCNL1 (cyclin L1)
- CD300A (CD300a molecule)
- CD84 (CD84 molecule)
- CDC27 (cell division cycle 27)
- CEBPE (CCAAT enhancer binding protein epsilon)
- CENPM (centromere protein M)
- CFLAR (CASP8 and FADD like apoptosis regulator)
- CHI3L1 (chitinase 3 like 1)
- CHIC2 (cysteine rich hydrophobic domain 2)
- CHRNA5 (cholinergic receptor nicotinic alpha 5 subunit)
- CLN5 (CLN5 lysosomal BMP synthase)
- COL8A1 (collagen type VIII alpha 1 chain)
- COPS7A (COP9 signalosome subunit 7A)
- COQ8B (coenzyme Q8B)
- CORO1A (coronin 1A)
- CTRL (chymotrypsin like)
- CYLD (CYLD lysine 63 deubiquitinase)
- CYP27B1 (cytochrome P450 family 27 subfamily B member 1)
- DAG1 (dystroglycan 1)
- DDX31 (DEAD-box helicase 31)
- DLEC1 (DLEC1 cilia and flagella associated protein)
- DMP1 (dentin matrix acidic phosphoprotein 1)
- DNAH17 (dynein axonemal heavy chain 17)
- DNAH9 (dynein axonemal heavy chain 9)
- DNAJC2 (DnaJ heat shock protein family (Hsp40) member C2)
- DNAJC4 (DnaJ heat shock protein family (Hsp40) member C4)
- DSCR4 (Down syndrome critical region 4)
- DSG2 (desmoglein 2)
- EDA2R (ectodysplasin A2 receptor)
- EED (embryonic ectoderm development)
- EIF1AX (eukaryotic translation initiation factor 1A X-linked)
- EML3 (EMAP like 3)
- ESS2 (ess-2 spliceosome associated protein)
- EVX1 (even-skipped homeobox 1)
- EXO5 (exonuclease 5)
- FGFR2 (fibroblast growth factor receptor 2)
- FH (fumarate hydratase)
- FLRT3 (fibronectin leucine rich transmembrane protein 3)
- FNBP1 (formin binding protein 1)
- FTCD (formimidoyltransferase cyclodeaminase)
- FXR1 (FMR1 autosomal homolog 1)
- FXYD5 (FXYD domain containing ion transport regulator 5)
- GATA4 (GATA binding protein 4)
- GGTLC2 (gamma-glutamyltransferase light chain 2)
- GLP2R (glucagon like peptide 2 receptor)
- GRB10 (growth factor receptor bound protein 10)
- HBEGF (heparin binding EGF like growth factor)
- HEBP1 (heme binding protein 1)
- HEG1 (heart development protein with EGF like domains 1)
- HLTF (helicase like transcription factor)
- HRH4 (histamine receptor H4)
- HSD17B11 (hydroxysteroid 17-beta dehydrogenase 11)
- HSPH1 (heat shock protein family H (Hsp110) member 1)
- IGF2R (insulin like growth factor 2 receptor)
- IGHM (immunoglobulin heavy constant mu)
- IKBKB (inhibitor of nuclear factor kappa B kinase subunit beta)
- JADE2 (jade family PHD finger 2)
- KAT6A (lysine acetyltransferase 6A)
- KLHL21 (kelch like family member 21)
- KYAT3 (kynurenine aminotransferase 3)
- LIPA (lipase A, lysosomal acid type)
- LPAR2 (lysophosphatidic acid receptor 2)
- MELK (maternal embryonic leucine zipper kinase)
- MISP (mitotic spindle positioning)
- MRPS2 (mitochondrial ribosomal protein S2)
- MYCBP (MYC binding protein)
- NALF2 (NALCN channel auxiliary factor 2)
- NNT (nicotinamide nucleotide transhydrogenase)
- NOSIP (nitric oxide synthase interacting protein)
- OXA1L (OXA1L mitochondrial inner membrane insertase)
- PLCB3 (phospholipase C beta 3)
- PLEKHM1 (pleckstrin homology and RUN domain containing M1)
- PLXNA1 (plexin A1)
- PRB1 (proline rich protein BstNI subfamily 1)
- PSMD2 (proteasome 26S subunit ubiquitin receptor, non-ATPase 2)
- PSPH (phosphoserine phosphatase)
- RAB3GAP1 (RAB3 GTPase activating protein catalytic subunit 1)
- RAD51C (RAD51 paralog C)
- RBM15B (RNA binding motif protein 15B)
- RGS5 (regulator of G protein signaling 5)
- SGCB (sarcoglycan beta)
- SH3BP5 (SH3 domain binding protein 5)
- SORBS3 (sorbin and SH3 domain containing 3)
- SOX11 (SRY-box transcription factor 11)
- SPAG7 (sperm associated antigen 7)
- TCERG1 (transcription elongation regulator 1)
- TFDP1 (transcription factor Dp-1)
- TWF2 (twinfilin actin binding protein 2)
- USP14 (ubiquitin specific peptidase 14)
- ZNF586 (zinc finger protein 586)
